Organism: Homo sapiens
Source: Harmonizome dataset Carcinogenome Chemical Perturbation Carcinogenicity Signatures
Set type: small molecule perturbation
Association: gene-small molecule perturbation associations by differential expression of gene following small molecule perturbation
Measurement: gene expression by L1000 assay

Increased expression (30):
PPARG TBPL1 MLLT11 CHN1 P4HTM CIAO3 LCN2 ABCC5 PACSIN3 UBQLN2 ATP11B TIMP2 TIMM22 SLC35A3 SLC35A1 TXNL4B FAIM TPD52L2 ZNF589 SRC DPH2 CCNF GADD45A GPATCH8 HLA-DRA
TMEM50A TM4SF4 HMOX1 DIPK1A MAGED4B

Decreased expression (31):
ST6GALNAC2, SLC7A5, ZNF586, IARS2, DUSP6, CDC20, RPIA, TRIB3, ISOC1, ABL1, NRIP1, HACD3, SLC5A6, MAPK13, VAT1, ADI1, TLCD3A, SNX11, PCNA, TLR4, GNAS, CSK, PDHX, PEG10, ERBB2,
CCNB2, CASP7, EGF, KLHL12, TM9SF2, UGDH

Gene list: CRCGN009_HEPG2_24H:I18
5-(4-{2-[methyl(2-pyridinyl)amino]ethoxy}benzyl)-1,3-thiazolidine-2,4-dione 0.68 um perturbation at 24 h in HEPG2 (Carcinogenome)
